Gene set: CPC007 HA1E 6H-ncgc00183696-01-10.0
Species: Homo sapiens
Database: Enrichr library LINCS L1000 Chem Pert
Set type: genes differentially expressed after treatment with a drug or compound
Resource: https://clue.io/

Up-regulated or higher (72):
AASS ABCA4 ACVR1 ADH5 ANKRD26 APC APC2 APEH ASMTL B4GALT1 BIRC2 CAPRIN1 CASP1 CCDC81 CEP290 CEP76 CPD CRY2 DCAF11 DCK DNTTIP2 EIF4B EPS8 ERAL1 ERG
FAIM FGFR3 FLJ42627 GADD45B GHR GRN GTPBP1 GUCY1B2 GUF1 HTR3A IFNGR1 IGHA1 IGSF3 ITGB3 JPT2 KIR2DS5 MAP2K2 MTMR7 NBR1 NCR3 NKAPD1 NPBWR2 NR2F6 NR4A3 PAX4
PHKA1 PLCE1 PMP22 PMPCA PNLIPRP2 PSMB8 PTPRO RARB RENBP RHOV RNH1 RRN3 SIRT3 ST3GAL6 STIMATE TANK TCP11L1 TGFBR2 TLCD3A UGT8 USP15 ZC3H7B

Down-regulated or lower (37):
- ANXA2P2 (annexin A2 pseudogene 2)
- CCL5 (C-C motif chemokine ligand 5)
- ARHGAP25 (Rho GTPase activating protein 25)
- NTRK2 (neurotrophic receptor tyrosine kinase 2)
- ARHGAP28 (Rho GTPase activating protein 28)
- EGFR (epidermal growth factor receptor)
- TNFRSF4 (TNF receptor superfamily member 4)
- ODR4 (odr-4 GPCR localization factor homolog)
- CA7 (carbonic anhydrase 7)
- KBTBD11 (kelch repeat and BTB domain containing 11)
- CHIC2 (cysteine rich hydrophobic domain 2)
- SHC1 (SHC adaptor protein 1)
- P4HA2 (prolyl 4-hydroxylase subunit alpha 2)
- ZNF862 (zinc finger protein 862)
- MTCL1 (microtubule crosslinking factor 1)
- EHMT1 (euchromatic histone lysine methyltransferase 1)
- DEGS1 (delta 4-desaturase, sphingolipid 1)
- ARF4 (ARF GTPase 4)
- LSR (lipolysis stimulated lipoprotein receptor)
- CEP97 (centrosomal protein 97)
- KIAA0753 (KIAA0753)
- CCND2 (cyclin D2)
- CAPRIN1 (cell cycle associated protein 1)
- MELK (maternal embryonic leucine zipper kinase)
- CDC14B (cell division cycle 14B)
- CLCN7 (Cl-/H+ antiporter 7)
- FASTKD5 (FASTK mitochondrial RNA regulator 5)
- GTF2E2 (general transcription factor IIE subunit 2)
- FN1 (fibronectin 1)
- RPN1 (ribophorin I)
- CDHR1 (cadherin related family member 1)
- H2BC4 (H2B clustered histone 4)
- GRB10 (growth factor receptor bound protein 10)
- KIF14 (kinesin family member 14)
- TP53BP1 (tumor protein p53 binding protein 1)
- ANXA2P1 (annexin A2 pseudogene 1)
- NMT1 (N-myristoyltransferase 1)
